Organism: Homo sapiens
Source: Enrichr library SysMyo Muscle Gene Sets
Set type: genes differentially expressed in disease samples or models against controls
Resource: http://sys-myo.rhcloud.com/

Up-regulated or higher (244):
A2M, ABCG1, ABHD2, ABRA, ADAMTS2, ADGRF5, AMMECR1L, ANGPTL2, ANKRD1, ANXA1, ANXA2, ASAP2, ASB5, ASPN, ATF3, ATP1A1, B3GNT5, BACH1, BCL9, BHLHE40, BTG3, C1orf198, C1orf54, C1QA, CA14,
CACHD1, CALCRL, CAMSAP1, CAV1, CAV2, CBFB, CCDC80, CCL2, CCL21, CD34, CD93, CDH5, CEMIP2, CHST15, CHSY3, CKAP4, COL12A1, COL15A1, COL3A1, COL4A1, COL4A2, COL5A1, COL5A2, COL5A3, COL6A2,
CPEB2, CRIP2, CRY1, CSRNP2, CTD-3252C9.4, CTSK, CXCL12, CYYR1, DCHS1, DDIT3, DTX4, DUSP14, EEIG1, EGR1, EGR3, EIF2AK3, EMCN, EMP1, EPS8, ETS1, FAM110B, FAM13B, FCN3, FJX1, FNIP2,
FRMD6, FRMPD1, FSTL1, GADD45A, GASK1B, GEM, GFPT2, GNG11, GNPDA1, GPR157, GUCY1B1, H19, HBEGF, HECTD2, HEY1, HSPB8, ID4, IFI27, IGFBP3, IGFBP7, IL6R, IRF2BP2, IRS2, ITGA1, JAM2,
JUNB, KCNJ8, KCTD12, KDR, KLF5, KLHL40, KPNA2, LAMA4, LAMB1, LAMC1, LGALS3, LGALS3BP, LOXL2, LPAR6, LRCH1, LRFN4, LRRC3B, LRRC8B, LXN, MACIR, MAFF, MAML2, MAP1B, MEDAG, MEOX2,
MEST, MIDN, MLF1, MMP2, MNT, MRC1, MYADM, MYC, NAB1, NAB2, NANP, NAV2-AS2, NEDD4, NFE2L2, NFYA, NID1, NID2, NMRK2, NR4A1, NR4A3, OGN, OLFML2A, OLFML3, OSBPL8, PBDC1,
PCDH17, PCDH18, PDE2A, PDE4D, PDGFD, PDGFRB, PECAM1, PHF13, PKDCC, PLK2, PLS3, PLXDC1, PODXL, PPFIA4, PPP1R16B, PPP1R27, PRKAG2, PTPRB, PXDC1, PXDN, RAI2, RAMP2, RAMP3, RGCC, RHOC,
RND3, RNF150, RNF19A, ROBO4, RP11-588K22.2, RP11-736K20.5, RP11-876N24.4, RRAD, RRAGC, RRBP1, RYBP, S100A2, S100A6, S1PR3, SAMD8, SCN7A, SDC4, SERTAD1, SERTAD2, SGMS2, SH3BGRL, SH3BP5, SLC17A5, SLC20A1, SNN,
SNTB1, SOCS6, SOCS7, SOX8, SOX9, SPARC, SPRY2, SPTAN1, STOM, STX3, SYBU, SYNC, SYNJ2, TCIM, TEK, TENT4A, TGFB1I1, THBD, TIMP2, TIMP3, TLCD3A, TM4SF1, TM4SF18, TMSB10, TMT1B,
TNFRSF12A, TRAF5, TRIM63, TSHZ3, TSPAN18, TUBB2A, TUBB6, UBE2QL1, UBR7, UGCG, VEGFA, VEGFC, VGLL2, VIM, XIRP1, YES1, ZBTB10, ZBTB43, ZFAND5

Gene list: MGS393 Human biceps female after 12wk resistance training 4h post acute exercise v unexercised GSE24235
Study: GSE24235
